Organism: Homo sapiens
Source: Harmonizome dataset NIBR DRUG-seq U2OS MoA Box Gene Expression Profiles
Set type: drug perturbation
Association: gene-drug perturbation associations by differential expression of gene following drug perturbation
Measurement: gene expression by RNA-seq

Increased expression (867):
CYP4F2 MT1E RPL28 CLU MT1X MT2A RPS5 POLR2L ISG15 RPS18 ATP6V0B PRDX1 CYP4F3 BLVRB GAPDH COX6A1 OAZ1 GAST CCDC85B STMN4 UPP1 NDUFB10 UBB TMPRSS9 RPLP2
ZNRD2 IRGM SDC4 RPL18A ELOB RPL18 HBA2 MSRB1 SLC25A21 TMEM205 RPL31 RPS15 SQSTM1 TNFSF9 BOLA2B CCN2 PIKFYVE TIMP1 ASMTL UBA52 LOC112694756 RPL38 MMP10 HMGA1 PLK3
FAU VGF CKB ADRM1 GRN RPL8 HSPA1A CDC20 SNRPD2 CIB1 LGALS1 EIF3C NOSIP JPT1 ATOX1 MAP2K3 EEF1D MICA RHOF NEFH LMNA ATP5F1D CSRP1 RPS27 RPL37A
DNAH3 NAA38 THEM6 GPX4 APEH CPA4 FAM89B MFGE8 AVPI1 CCND3 NDUFA11 PLCD1 RPL36 UBC NANS SYNGR2 HBA1 IFI30 DHRS2 RNF181 HPCAL1 EXOSC4 ZNHIT1 FSCN1 MFSD2B
SNX8 ARC ANTKMT EGFL7 CARHSP1 FLNC A1BG OTOP2 S100A6 KCNQ2 ARID5A MT1F SCAND1 NAA10 ASL NDUFA3 GNB1L ROGDI POLR2F ETFB TIMP2 DYNLL2 TXNDC17 REEP6 PLEC
KRT17 FBXW5 GOLGA7B RPL35 IMPDH2 RPS2 SERPINE1 MYL12B LRWD1 DCXR ASB6 ZNF593 RPS21 PHLDA2 FTCD PCSK1N RNASEH2A AAMDC ANGPTL4 C11orf86 NDUFS7 COXFA4L3 TCN2 SREBF1 PSMB3
CITED2 CARD19 PEX16 COPE CDC37 MRPL55 MRPL36 RPL37 MT1G AREG SMARCD2 MRPL41 ELOF1 TUBB2A MMP1 SYP EHD1 SCRT1 PGP CCS GPAA1 PPM1J EZR PLIN3 ROMO1
YIF1A SIRT2 C19orf81 SSR4 PSME2 PI3 NDUFV1 CHPF SCYL1 MRPL13 CHGA YWHAB RNF145 TUFM ELOVL1 TMEM256 CREB3L4 IER3 BIRC3 TALDO1 MKNK2 TTC9B RHOB IER2 PPY
TUBB4B OXLD1 NDUFV3 EHBP1L1 STX10 TRAP1 MAFK RUVBL2 DNAJB1 CSF3 GSTP1 PUSL1 PNPLA2 TPRN FRMD8 ATP6V0D1 SRXN1 PLAUR IFT22 SOD2 SF3B5 TSC22D4 TBCB TUSC2 COL26A1
MFSD12 COX6B1 RPS10 TKT ETHE1 CHST8 BOP1 APLP2 NTMT1 NEDD4L PER1 DAPK3 HLA-A RNF126 MRPL40 MAPT SPSB2 EPHB3 UBE2S MAP1S HMOX2 MAP1LC3B2 TAF10 MYL12A HAP1
TMEM141 MRNIP HOXA5 ALDOC CGREF1 CIAO2B TACC1 TXNIP MMACHC KLC3 P4HB ACYP2 SYNJ2 RHOG GIPC1 IFI6 CDPF1 N4BP3 ABTB1 ZNF114 RELL2 MDH2 RIMKLA CDR2L CBR1
UBL4A PMM1 BSG NR4A1 AP2S1 SNRNP25 IPO13 RHOC SUPT5H BIRC2 CTSB GPS2 RPL35A PAQR4 GALK1 TUBB2B TAC4 TINCR POLR3H LRRC59 SELENOM GSN PARP16 TMEM160 LRRFIP1
ATG101 SLC2A3 VDAC2 C1QL1 PTH2 COX4I1 MAP3K14 UBL5 ADCK5 POLR2J FLNB CALN1 PTPN1 PLOD1 SPANXN3 ANKRD1 PHKG2 SLC25A6 GCAT RUNDC3A UBL7 MAPK8IP2 FAM174C TUBA4A ENAM
RACK1 ZNHIT2 RPL19 CD70 DUSP12 SCO2 CRLF1 FAM50A OSER1 RHPN1 ROPN1L GGA1 RGS16 FXYD7 PRR20G METTL26 WIPF2 CLUH SLC1A6 PLEKHB2 HES7 ORMDL2 PCDH1 RNF114 PRKCG
CNFN GABRD ASAH1 GMNN PGF INTS1 SYN1 CCDC134 CLTB UBTD1 ACOT7 HSP90AA1 CDC34 TRIM27 DNAI1 SPATC1L BRAT1 SIGMAR1 TMEM120B HSD17B10 PSMD3 UQCC3 PHETA1 GDE1 UBE2QL1
FOXO1 RNF24 ARL14 NFKBIE SYT5 NDUFA8 SUN1 PAEP STAT3 NCAM1 STC1 PLEKHF1 CLEC11A PRADC1 GIT1 AMDHD2 PAFAH1B3 IFIT5 MAPK8IP1 CD320 GADD45B DUSP5 SEMA7A FHOD1 GRB2
TMEM179B EDF1 UBXN1 MT1H ATP5MC3 RHBDD2 ZNF585B HDAC5 BAK1 C11orf24 SLC25A11 WRAP53 PRDX5 RAD51C IL18 SPANXB1 RABAC1 FIBP NDUFB7 HS1BP3 RPS9 FKBP2 DNASE1 ARL4D MPV17L2
UNC5B DNAAF2 SLC38A1 CDK5R2 SPATA2L HYAL2 TSPYL2 BCAS4 NTHL1 SLC39A3 OCEL1 CTSD PPP3CA RNASEH2C DHDH TENT5B POTEJ IGSF8 JMJD4 TMEM184B EPAS1 LIN37 DUSP18 SLC1A4 RMND1
AAK1 TSEN54 KLHL21 PIH1D1 TK1 KATNB1 ABHD2 OBSL1 HES6 FAM43A EGR4 SLC52A2 DGAT1 POLR2H NXF1 CLPTM1 CHCHD7 BIK GPRC5A GM2A PLLP RRAS GDI1 HLA-E DVL1
DLL4 FLCN COQ8A ATG4B NECTIN2 LENG1 TXNL4B METRN GADD45A VAT1 C19orf25 SELENOW CORO1C ETNK2 GNB2 CYTH4 LEPROTL1 LPCAT3 NDUFS8 CCDC28B NFKB2 HPCAL4 FBL POP7 DSE
RPS19 EFNA3 TMEM198 PPAN-P2RY11 ATG2A TMC6 SNU13 HM13 MAP1LC3B ZNF622 C19orf73 RASA4B TPPP SPAG4 POLR2E CD82 ZDHHC24 CRK BCL2L12 FLYWCH2 GPS1 HID1 JMJD6 PYCR3 ARSA
CHMP2A JUND PPP1R35 MPND CENPB SLC66A2 ALAS1 PIM3 SDHAF1 PAXX PPP1R3C MICALL2 SGSM1 IFT27 HLA-F EIF4A3 SNCB DLGAP4 MOGAT1 SOWAHC ZNF316 MLLT3 CRISPLD2 PLA2G15 ETV7
PTX3 CIAO1 ETV5 DDIT3 TMEM9 HDAC3 CPTP TTC1 SHANK3 NHLH1 MARK4 RNASEK MYC TMOD1 EIF2B3 CDK20 HLA-B BRINP1 EMD GPR108 ESS2 EMC3 ATF3 NQO2 DEF8
UQCRC1 WDR54 RPP21 SNAI1 RPS25 PFDN6 MAFF SPTAN1 TRAPPC6A MFSD11 ARFGAP1 PRKD2 NAT8 RITA1 RNF216 SERTAD2 GTF3C1 CASTOR1 NUDT22 EMILIN2 RAB24 SLC35D4 LYPD3 RHEBL1 NBPF11
PGM2L1 GDF11 SERTAD1 TNFRSF10B HOOK2 ECHS1 KLF16 SLC35E4 ABLIM2 TMEM59L PI4K2A ERCC2 ALAD ATP2A1 MOB3A ACSS2 DHDDS PKD1 KLF5 PTRH1 PELO ACOT8 KRTAP2-3 CXXC1 CYP1A1
JUN FLAD1 NPY1R USB1 ARHGAP9 MYH6 S100A4 PSMD4 PPP1R18 ARMC7 AURKAIP1 INTS11 PML NDRG1 LGALS3 NAB2 DUSP2 MCOLN1 RNASET2 PDLIM4 MYADM CSRNP1 KISS1 BTG1 CACNA1G
ARG2 NR0B1 PODXL INHBA SBF1 EHD4 PRDX2 RRAD EXT1 SLC22A1 SLC2A6 CYP2S1 STX1A TSPAN9 TMEM177 DAGLB COASY SEC61A1 S100A13 GNA11 NDUFB9 CLBA1 IFT43 FGFR3 CST3
TFIP11 ABCB1 NOC2L DEPP1 PLAT PNKD SLC6A6 PYGB PTGS1 UFD1 NDUFA2 CRYM IL32 GPRC5C EEF1AKMT4 SLC60A2 MFAP3 LSR HSPA4 RTN2 VASN ENO2 ZFP36 BBS7 SLC35C1
ERGIC1 AQP3 YIF1B RFPL4A ORAI1 EPHA2 TRAPPC3 PITPNM1 AKAP8L TEAD4 KCTD11 NPTXR NLRP1 ZFYVE1 RNF25 DPCD ZBTB42 PRKCA TECR TTYH2 SORT1 GPC2 SLC16A3 APRT ST3GAL1
DACT3 TOM1L2 CHD4 CTNNBL1 TMEM151A C22orf23 MVB12A NDUFB6 ZDHHC11B C1orf226 ATP5ME CDO1 TOR1AIP2 FXR2 ACHE SLCO5A1 TINAGL1 SEPTIN12 AFMID RBBP6 VPS37C OSTF1 NOCT POU4F3 SSNA1
PNPLA3 TMC8 COL5A3 RAET1G SYNJ1 ABAT NIT1 NOMO2 MAX GPR3 RAB36 ARHGAP26 ZDHHC3 SLC17A7 KIFC2 SELENOO MOB2 PLCXD2 TEX19 ST6GALNAC4 LAG3 SLC4A1 FLOT1 USP30 CYSTM1
MYO9B HBEGF MIDN PREB ACTN4 SLC9A1 TRIB1 SYT7 TUBGCP6 CAPN5 MRPS34 WDR25 INKA1 MLF2 TNFRSF9 KCTD17 MXD4 EIF3K PSMA3 SAT2 SLC2A14 ZMAT5 CLEC16A DGAT2 ETFBKMT
SNAPC4 POLD2 HLA-DQB2 LMBR1 OLIG2 NEURL3 EIF4A1 FBH1 NAGK HEY1 SFTPA2 BCKDK RNF138 SCAP SLC35F6 ACSL3 ZSWIM8 HTR3A RASA4 BAZ2A RPL26 GNAI2 PRMT7 IQCE PLD3
FZR1 UROS MTHFR ABHD15 MYPOP ACAP1 TOLLIP ELOA ADCY9 FZD9 HDAC11 CNN1 NATD1 MVP KHK SNAP29 SMAD6 FCHSD1 SH2D3A FASTKD4 UBE2O INAFM1 DNAJC12 SNN INTS5
CYFIP2 USHBP1 SPANXA2 FAM234A GATA4 TFEB NOVA2 UFSP1 SEMA3F MAN2B1 FAM216A MEAK7 SLC6A3 PMVK TGM2 TUBB4A FBXL15

Decreased expression (1651):
SERPINH1, TRIP6, CLPTM1L, NNMT, AP1M2, DTYMK, TYMS, MFAP2, TPM1, CKAP4, TMSB4X, HDGF, TUBA1B, PDLIM1, CDK4, GNAS, STMN1, CMTM3, NDUFAF8, S100A2, IRAK1, CENPM, FSTL1, RBP1, SMARCB1,
PSMB5, CRYAB, LOXL1, LSM7, SYNPO, SCARA3, FHL2, KRT75, PCLO, RAN, KRT81, MCM3, BIRC5, RBM3, NEK6, TUBB, KCNMA1, NDST1, HNRNPD, NME4, BEX3, MDK, PCBD1, PMF1-BGLAP, TGFB1I1,
SLC12A7, ANP32B, RAB15, HSPB1, COMMD7, HRNR, MARVELD1, PCLAF, SPARC, NUPR1, COMMD4, LOXL4, MTHFD2, MYBL2, EDN2, COMT, PDLIM2, MAGED1, CHD3, RPS27L, SDC1, BRK1, ADI1, CTSC, SPG21,
AXL, TFDP1, ATN1, ALDH3B1, SNRPC, SIRPA, FRMD6, SHISA5, HIGD2A, TSPO, HNRNPAB, JTB, MTCH1, MRPS16, CBX5, KLK6, TPGS2, MRPS7, HNRNPA2B1, DDB2, TUBB6, CCDC80, CSDE1, PHF19, C1orf216,
FOXS1, TXNDC5, TIMCC, BCAT1, DNPH1, CKS1B, SRI, ZNF580, LARP6, ANAPC16, CXCL14, HINT1, C12orf57, APEX1, MAGED2, NPM1, KCTD15, TLE5, GPC1, COL1A1, AURKA, BID, ANXA8L1, CSE1L, RANBP1,
MARCKSL1, PCBP1, AMIGO2, USP5, C1orf198, KRT80, MMP2, QPRT, GPX1, CALM2, HAPLN1, VPS72, PLEKHJ1, NCK2, SPAG7, XRCC6, TNS3, HDAC7, TNNT1, PTMA, HNRNPA1, HCFC1, FUCA2, RARRES2, MOV10,
TXNRD2, CENPF, UBE2E3, SUMO2, ANAPC7, C22orf39, ARPC1B, HAX1, ARHGEF40, NDUFB2, MELK, RHNO1, RAB32, RPLP0, HMGB2, ADGRG1, HDGFL3, WDR33, MCM7, MTHFD1L, BABAM1, RTF2, ERH, RHOBTB3, SUN3,
CCNA2, SPAG5, RPS23, PTPN18, PEA15, DDX17, FEN1, MMP24, MAGED4B, TAX1BP3, C1orf53, LRRC37B, CAPN2, SMIM10L1, CASP4, PSMB8, TEAD2, MRPL9, CCNB1, PDIA6, GSDMD, NCSTN, MEPCE, SNX5, EIF2B5,
CCNB2, SRMS, DNMT1, CDCA3, PPP1R14B, UBTF, SRSF3, OSBPL10, UBE2C, CTSZ, EEF1A1, S100A10, SDR39U1, CCT5, SEPHS1, GPX8, RAB43, NCS1, ACKR3, EIF4G2, KPNB1, TLN1, LRRN1, UGDH, UBAC1,
MCRS1, TARDBP, NCBP2, PFN1, DNAJC5, LSM4, TRIM16, NSD2, TNRC18, MED24, CHST3, DCTD, TOR2A, TAGLN, EI24, GNB1, SNX17, CYTL1, RBX1, MAB21L4, ANAPC15, CENPV, DHRS4, GABARAP, COA5,
PGM1, GPC4, ILF3, HNRNPUL1, CNDP2, MED22, TOP2A, CNPY3, FKBP9, MCM5, TCF25, SVBP, NONO, CALB2, IDH3B, MAF1, UXT, LRRC41, SMIM44, HMGN2, HIRIP3, UQCC2, IFITM3, IGFBP5, WNT5B,
ABLIM1, QSER1, STAU2, HNRNPC, ITGAE, SYDE1, ANXA2, CMBL, C8orf33, RNASEH1, REPIN1, CNN3, COL4A2, DYSF, ERBB2, HDDC2, SPINDOC, NQO1, EMG1, RPS20, RPL39L, FKBP3, MRPL15, LMNB1, NUP62,
MDFIC, CRTAP, COMMD1, LYPD1, CDK2AP1, TRPM2, WDR13, TTL, OLFML3, PHETA2, TRIR, PFDN1, TMEM97, RNF103-CHMP3, SCRN1, DMAC2, PLK1, CTDSPL, PKN2, XBP1, DNLZ, JPT2, NASP, FOXM1, SEMA4C,
TOMM22, STK25, VIM, EZHIP, USP22, SRP14, MORF4L1, SMG9, C1orf122, CHCHD5, MINDY4, SUGCT, CUL7, DNAJC9, UNC13D, ERAL1, TMED10, PEF1, SSRP1, THY1, TNIP2, POLA2, COL16A1, MSANTD3, LMAN2,
N4BP1, ABCF2, ENTPD4, MID1IP1, DCTN2, HNRNPK, GINS2, CIAO2A, MAGEA4, TOE1, TUBA1C, UNG, SFPQ, VOPP1, HDLBP, PKN3, RPN1, CFDP1, TMEM45A, INPPL1, ITGB5, HAUS8, ARHGEF1, KIF4A, ARL2BP,
SP100, RCC1L, CDC42, CCT3, ANO2, PARP2, IFITM2, NREP, TLCD3A, DYNLL1, UFC1, DHRS4L2, CCNL2, TGFBI, XPO1, FIS1, C8orf82, TCP11L1, PLAC8, DPYSL3, NDUFS2, KCNJ3, CDCA8, YWHAQ, ACTN1,
CHRAC1, PIF1, KAT5, CC2D2A, TP53I3, MFAP5, EMP3, POTEF, CIZ1, DPH5, ITPA, ALDH9A1, U2AF2, BMP1, RAB34, MDFI, DNAJC8, PIANP, PRC1, COA4, WNT6, SOAT2, NAP1L1, HJURP, LIMS1,
LDHB, MRPL48, SLC6A9, NUDT8, PSMD8, SKA2, ATP5MC2, MISP, PNMA6A, TOMM34, MAGEA1, FZD2, PALM, ERG28, SRSF7, WDR77, LTAP1, CAMK1, POLE3, MRPS11, HRCT1, ZNF655, NIPSNAP2, SND1, TMEM98,
SH3BGRL, DGUOK, PARVA, NDUFA10, SIVA1, IQSEC1, RBMX, DDX50, EDIL3, ITGB3BP, SMARCD1, DDX54, CREB1, FAM168B, MN1, AK5, MAP1B, HYLS1, PRR5L, SNX12, ALDH1L1, ATP5PB, TAPBP, IFNGR2, EVA1A,
MZT2A, CD151, ENSA, HNRNPDL, TCF7L1, TPX2, FJX1, ZMAT2, TSR3, SPATS2L, C12orf75, SRSF9, ENY2, ATF4, CCDC102A, RPS27A, ENO1, PTRHD1, COPZ2, PLPP4, PSMC3, SRSF2, MUC1, RRP36, MESD,
STARD8, LIMK2, HNRNPU, YAP1, WWP2, DNPEP, TRIM28, EIF1, RBM8A, PIGT, HOXC11, UMAD1, S100A11, MICALL1, CHCHD1, CZIB, TMED4, TZMP1, BIRC7, ZNF428, EBPL, PMEPA1, SAFB, MBOAT7, MAPKAP1,
PABPC1, HACD1, TP53, SYCP2, IFRD2, NCF2, ASS1, PTPMT1, DNAJB12, SLC25A3, RXYLT1, ZWINT, C6orf62, EED, STIL, UBAP2L, GNPDA1, KMT5B, RAB5A, APPBP2, KCNN4, FLRT2, IQSEC2, PTBP1, SACK1H,
MAGEA8, PHB2, TNFRSF1A, PRNP, MAZ, SMYD2, YWHAE, CPNE2, MZT2B, SSR2, PCBD2, CAPNS1, CUL1, MRGBP, FOXD1, MCM6, NSD1, TACC3, YY1, PPIA, NACA, RPL22L1, SLC25A13, NDUFS6, MSI2,
DNAJA1, MYL2, ANP32A, ARPC2, RFTN1, MTA3, LSM5, PRMT2, MXD3, POLR1A, ZNF853, NME1-NME2, ZFPL1, PRAME, RPL14, DMKN, NADK, CUL4A, GLI2, DHRSX, PPIC, VDAC1, DESI2, CCND1, CCDC50,
TIMELESS, NT5C, TMEM39B, FBLIM1, NDUFS3, ST20-MTHFS, SDC2, TMEM123, LRIG1, C8orf58, COX7A2, KCNIP3, MICOS10, CAND1, RABL6, WASHC2A, E2F1, RCCD1, MRAS, LTBR, POLR1B, NBDY, CERS2, TSKU, NT5C3B,
ANXA7, CFH, TPT1, DDR1, ACAA2, GSTZ1, MRPS18B, OGFOD3, SIPA1L1, RPL6, PXDC1, MANEAL, RNF7, LCTL, CCDC9B, MRPL20, KIF2C, NFKB1, ID3, GTF3C6, UBE2L3, EMC8, PHPT1, URGCP-MRPS24, ELF4,
RUSC1, PLP2, SART3, NUCKS1, ZC3H11A, RBM5, CDCA5, NT5DC2, PDIA3, PDCD2, PSMG2, PARP3, DIS3L, DEK, SYTL1, NCOR2, ZMYM3, TNNI3, SEL1L3, MRPS27, PAPOLA, IKBIP, FAM120A, SSU72, ALPK2,
MOB1A, EMC1, EPB41L2, PDXK, DNAJC11, PSMA1, TSR2, NFYC, SHMT2, CDKN3, SLC25A26, YBX3, TAFA5, AVEN, TMEM106C, PHF5A, FGF21, ZXDB, SDK1, TSSC4, SMIM19, PARD6G, HOMER3, UBE2D3, TMEM230,
PDSS1, GLS2, DAZAP2, MAGEC1, PARD3, C6orf15, GPN1, PLK2, SPC25, BEND7, PARK7, WASHC5, CAPZA1, CCT6A, SPTB, TUBGCP3, ARID1B, BEX2, SCX, ARFGAP3, KEAP1, ELAVL1, RPL12, TSPAN31, LETMD1,
MAP3K20, MAP3K7CL, CTPS1, CTNNAL1, SALL2, MMP14, MTG1, SNRPG, TGFB2, COA6, USF2, MXRA8, SAMD1, ADAR, OGFRL1, ANXA11, RPL27A, CPSF7, JDP2, MRFAP1, HAUS4, LY6K, ASPH, MLLT11, EPS8L2,
BOD1, BANF1, UCP2, ZNF358, RCN1, GDI2, NCAPH2, WSB2, CD99, UBR7, STRA6, FXN, AKT2, PIP4K2B, CHORDC1, ANXA10, C1QTNF6, RPS8, FOXP1, TRIOBP, TRIP13, MCUR1, ARFGAP2, C4orf46, NISCH,
ALKBH3, SUPT16H, TRO, FBXO17, MAGEA6, SRSF5, APOBEC3B, PHKB, TTC23, PYM1, ASXL1, TUSC1, ACTR3, NOTCH3, SRPX, CHCHD2, KAT7, PXMP2, TLK2, F2R, TAF9, LARP1, TMED1, LAMTOR5, PPM1M,
DPY19L1, XRCC5, FBXL19, FAM219B, DNAAF5, MOB3B, PPIF, TNNT2, MAGEA3, OSBPL5, MED28, MMP23B, TVP23C-CDRT4, PDCD5, PTPRA, WNT11, ACOD1, GMEB2, VBP1, RBFA, KNSTRN, GPT2, IMMT, CMSS1, OXCT1,
PSPC1, SNAPC5, SNRNP70, SERTAD4, PDIA4, PCNX1, SLC39A10, JADE1, TADA3, CUEDC1, CDCA4, DDX6, ACCS, HERPUD1, GP6, PAGE2B, L3MBTL2, CAV1, MRPL46, DPEP3, RBBP7, PHGDH, TSEN15, NBEAL1, TPM4,
MRPS15, CCDC88B, SHCBP1, POLE4, FMC1-LUC7L2, NCAPH, BTN3A3, HBP1, WDR45B, CRABP2, KIF22, RPL30, PARVB, KIF5B, CREB3L1, SLC7A11, YBX1, MGME1, BUB1B, UBR5, OCIAD2, CKAP5, ERFE, SERPING1, CENPO,
AMOTL1, SEC14L3, ZNF346, TROAP, TXNDC9, PEMT, FOXF2, ARPP19, CYB561, KRT10, P4HTM, STOML2, VPS35L, NDUFAB1, GID8, FARP1, ZC3H7B, ZNF511, MRPL49, PAK4, EIF5, QKI, SETDB1, CYFIP1, ABHD4,
OIP5, ARF3, FANCD2, IRS1, ECH1, TBC1D5, TCEA1, RGS12, ANP32E, TGM1, ARID1A, UBE2E1, DTL, MAPRE1, INKA2, PPP4R1, ZFP64, CMTM7, HTATIP2, HSBP1, RPL34, MORF4L2, INTS9, PCBP2, BMP4,
RPL23A, GTF3A, KIF20A, C5orf46, CTSL, CUTA, NCAPD2, IGF1R, NUDT15, SELENON, NPC2, IPO11, CDC16, MED13, MRPS21, RFC4, C1orf21, VGLL4, TCF12, NFIB, GTF2IRD2B, GLIS2, RBPMS2, BEST1, MRPL33,
NDUFC1, HPS4, SF3B3, AP2B1, MDP1, MRPL51, LYRM4, SELENOH, URM1, PCIF1, CHD1L, MAPK1IP1L, CDC123, ORMDL1, ROBO3, USP13, ATAT1, UBE2V2, GPSM1, ARLN, ZFP36L1, PTP4A3, CHURC1-FNTB, CHST14, RBSN,
TMEM54, VPS4A, GAREM2, TRAM1, TAF7, HNRNPA3, PRKAR1B, QRICH1, PPP4C, CHSY1, HSPD1, ATP5MF, RABIF, RTKN, HSPE1, SMDT1, FST, HENMT1, TBC1D9B, MSLN, BCL7B, SLC71A2, MYD88, ANKRD44, ELOVL6,
SUSD1, HOXC6, DHX38, DLG5, ARHGEF39, PLAC9, MAGED4, MAT2B, ARHGAP31, PPIH, TMEM222, RASGRF1, FBXO7, NOB1, FXYD6-FXYD2, NACA2, DSCC1, INTS14, ATXN10, FBXW2, NUFIP2, RAI14, KXD1, PKP3, ZNF771,
SRF, TMEM271, SLC2A4RG, BLOC1S6, AGBL5, VAMP5, PKN1, GLB1, PIGW, PPCS, GAS6, MYL6, SLC12A5, KIF11, KRIT1, LSM14B, SMAD2, SYNCRIP, KTN1, RPS6, ANKRD2, CNIH3, PLCE1, YDJC, ARHGEF19,
MCMBP, NIT2, LZTS2, YTHDF3, PPIE, TACR1, SPC24, NUDT16L1, RARG, LRR1, TOPBP1, RAB1B, DUT, DDX60L, CLMB, HSPB8, GPR176, DDX3X, PON2, REEP3, SRP72, RRM1, HAUS1, GPX7, SIX5,
DHRS11, CMPK1, CERS6, RBM10, ST6GALNAC5, MAEA, SGCA, PCM1, AOX1, RTL8A, ZNF704, RBMS2, DPP3, DKC1, EWSR1, CASP7, WFDC3, PYCR1, RNPS1, KAT2A, MVB12B, PSAT1, RPL7, ATG5, ZNF467,
PTGES3, RHOA, TRIM5, LASP1, FXYD5, SLC35A4, TSPAN6, DEPDC1, SERF1A, OSTC, SF3A1, FN1, AIFM2, NME6, RAD21, TMSB15B, PER3, LSM14A, GYG1, HSPA9, FAM114A1, PDLIM7, NELFCD, TTC39A, LARP4B,
PRPF31, RPL15, LOX, ATRAID, ZCCHC3, MRPL47, MSL1, SERPINB6, ARPIN-AP3S2, MED16, LEPROT, RNASE12, PSMC5, DDTL, HHAT, ZMYND8, UBXN6, SLC25A15, VPS52, CENPW, SHISA9, PBDC1, ZNF706, CERCAM, CYB561A3,
SEPTIN2, SNUPN, PHF21A, GLO1, ENG, GPR161, MAU2, CFLAR, XPOT, ACBD6, ZBED1, EDN1, RPL3, ARHGEF10L, GLI3, SFSWAP, UBAP2, CPSF4, DAZAP1, KDELR1, GPRASP2, CTCF, LRFN4, TOR1A, PALLD,
TP73, EIF2AK2, WDR6, DUS3L, SOX18, TIA1, BAG2, MSRB3, QRSL1, ZNF384, PLS3, GINS1, BAG1, UNKL, IDS, TRA2B, PDAP1, ZNF827, DCHS1, WDR3, CENPX, ARHGAP5, ANXA3, ATG7, HP1BP3,
OGG1, MAP4K4, TAOK1, PHC1, XRN2, KPNA2, CENPA, SLC5A6, TRAIP, RBM14-RBM4, MSRA, TENM2, ANAPC13, ATP6AP1, GALNT17, KIRREL1, CDKN2C, MKI67, PRICKLE2, IGBP1, RNF115, POLR3E, ATP5MC1, LMO1, ALYREF,
RFLNB, SMNDC1, MYRF, MAPK12, MTHFD2L, NAP1L4, ARMH3, ALDH18A1, HCFC1R1, ITFG1, MAGEA11, PFN2, ERLIN1, UBE2J1, FARS2, ARMC6, KLHL5, SZRD1, EMC10, EFR3A, SSBP1, CBX3, MTHFD1, USP39, RNF220,
COPRS, EXO5, PHLDB1, AEBP1, LTBP3, IVD, HMGN3, GSTM4, SLC19A1, AK3, DNAJA3, GALNS, NUDT13, MRPS25, CUEDC2, RPRD1B, FAM20C, CLCC1, NUDT19, EIF6, C1RL, MLST8, FAT1, RBFOX3, PVALB,
USP40, SF1, XPO4, THTPA, CKAP2L, EEF1A2, NDRG2, SLC29A3, CSDC2, PDGFRB, GPNMB, FAM111A, ILF2, NSMAF, MAP3K6, TM9SF4, CASC3, PSMD9, FCGRT, SMAD7, CDK19, P3H3, WNT3A, SH3BP4, MAMDC4,
PIAS3, HNRNPR, TPD52, NLRP2B, ZNF74, MRPS26, HMGB3, GABPB1, GLIPR1, RAB11FIP4, RNASE3, RTN4R, SDHAF2, EIF3B, RTL8C, RNF5, RHEB, SNRPA1, USP21, HINT3, UQCRQ, TRABD2B, ZNF219, NME3, TRPV4,
PPT1, PRRC2B, NCOA6, TIMM23, ATL3, NINL, CCT4, PUS1, TTC31, CBY1, SMCO4, SNRPE, ITPRIPL2, NR2F2, PRMT6, USP25, ZNF45, GPC6, MIA3, TNNC1, SETD9, ALG1, PSRC1, VTI1B, CLNS1A,
PSPH, CTNND1, NUTF2, ADGRA3, KRT33B, KHDRBS1, STAMBP, DTD1, DYNLT1, SYCE1L, SOCS1, PIGG, NDUFS1, ISCU, POMZP3, JADE2, ZWILCH, RIN2, WBP11, RTL8B, CENPN, TMX2, RAPGEF1, BORCS7, KLF10,
ATAD5, DGCR8, ATF6, USP7, VSIG10, MBTPS1, PPP1R26, EID2, HACD3, ORAI2, FAIM, RTL6, AHCY, PARN, MSH6, KRABD4, OPA3, DCPS, GPATCH4, ENOSF1, FDPS, HSPBP1, HTR1D, TOMM7, C1QTNF2,
COA3, RBM25, ESYT1, GUCD1, SRC, PXDN, RPS4X, MAPK1, NPPB, TIMM13, KIF13A, PDE1C, SLBP, HNRNPA0, KDM3B, B4GALNT1, CRADD, BRPF3, SOX9, AP2M1, BMPR2, LUC7L2, EFEMP2, DEPDC1B, FAF1,
TACO1, POMT1, RSPRY1, ELK4, HNRNPH2, CDK6, NOX4, JAK1, OSGEP, TLX2, PPA1, PSMB6, TMEM126A, ZNF207, CATSPERH, RFK, CCNG1, GCN1, GTSE1, EXOSC7, XPC, SCAF11, ADD1, MPPE1, CTF1,
NEDD8, PDGFC, SEC14L2, HTRA3, ADSL, EIF3D, ZNF260, PDS5A, PAQR7, SLU7, MB21D2, FAM204A, PDIA5, SCHIP1, PCOLCE, SRR, HMMR, ARPC1A, TMEM147, DUS2, SYNGR3, DTX3, PNPO, BABAM2, SKA1,
TMPO, GJD3, U2SURP, PIEZO1, RPH3AL, ATF6B, BATF3, NINJ1, TMEM138, CIRBP, POLDIP2, SLC35A1, NHP2, POLD3, LRIG3, LAPTM4B, TMEM80, UBXN8, DHX9, ANGEL2, CREBBP, APH1A, PITPNB, TNFRSF14, PAGE2,
SLC35G1, MAP3K4, CSTB, SLC29A1, PCF11, TMEM106B, RUNX2, ZHX2, XCL1, COL9A2, YPEL1, MAP4, TTF2, E2F6, RCC2, HMX2, C19orf33, CHD6, PFKL, DXO, WDR82, SLC45A3, KCNK1, ALPL, SUV39H1,
FTSJ1, AGAP6, ANTXR1, SAC3D1, PTBP3, CADM1, GPBP1L1, RGCC, ERBIN, CSTF2, HERC6, COPS2, AAR2, SARDH, AJUBA, ZNHIT3, TLCD5, TMEM18, DMTN, SLC6A16, EXOSC6, SH3BGRL3, PWP1, ENTPD5, SUGP2,
ALPP, KCTD3, HNRNPH3, ABCC3, PATZ1, WEE1, BICRA, HOXD9, C1orf174, CYBRD1, CCBE1, MAD2L1, VPS33A, NEDD4, SDC3, MALT1, COXFA4, MTLN, PCNT, SPIN3, SEC23A, TPD52L2, TAF11, CRMP1, DNMT3A,
SGPL1, ADNP, POC1A, CLTCL1, BACE2, SET, GOLGA1, BUB3, NEDD8-MDP1, GXYLT2, COX8A, RBM39, CBX1, ADORA1, PODNL1, ELP6, MRPL45, FLII, RAD23A, B9D2, YY1AP1, NOVA1, UROD, TRIM44, ABHD12,
FOXA2, EIF2S2, MAGOHB, BRD7, ECM1, CEP78, LIF, COPS9, GNB5, MPDU1, PAFAH1B1, BAZ1A, ANKLE2, ZNF48, HINFP, TXN2, TCF7L2, MEX3A, SMG1, ALMS1, SAYSD1, SAMD8, SNX1, ST7L, BTG3,
KANSL2, PSMB2, KLC4, LAMA5, TBCK, PPP1R13L, SNRPB2, KRT14, FAAP20, PRKX, USP1, HSPB2, DERL2, RBM12, FYCO1, REXO2, ATPAF1, NF2, NUP42, KIF18B, WDR18, NELFE, DENND5A, EDARADD, MGAT4B,
PPME1

Gene list: BB-77-QQ71_10uM
Dose=10uM, Ricolinostat, HDAC6 targeting HDAC6 (Novartis, 53340666)
Link: https://pubchem.ncbi.nlm.nih.gov/compound/53340666
